NR1I3 KO MOUSE GSE40120 CREEDSID GENE 3055
Mus musculus, Enrichr library TF Perturbations Followed by Expression

Study: GSE40120
Set type: genes differentially expressed after knockdown, knockout, mutation or overexpression of the named gene
Resource: http://www.ncbi.nlm.nih.gov/geo/

Up-regulated or higher (247):
Aacs, Abca1, Abhd1, Abhd15, Acat1, Acox1, Acss2, Actg1, Adat2, Adi1, Aldh1l1, Ang, Apcs, Apoa4, Arg1, Arhgap5, Asic5, Asl, Tat, Atf5, Atf7ip, Atg16l1, Avpr1a, Bckdhb, Bcl3,
Bhlhe40, Bhmt, Bnip3, Btg2, Ccdc25, Ccn2, Ccnf, Cd207, Cdip1, Cdkn1a, Cdo1, Cebpb, Cebpd, Chac1, Chka, Cirbp, Clpx, Cox6b2, Creld2, Crybg1, Ctsf, Cux2, Cxcl1, Cxcl14, Cyb561,
Cygb, Cyp17a1, Cyp51, Cyp7b1, Ddit4, Dedd2, Dhcr7, Dmgdh, Dnajb11, Dnajc12, Dnajc3, Dstn, Dusp1, Ech1, Efhd2, Egfr, Egr1, Eif1, Eif2b4, Ell, Elovl5, Epas1, Errfi1, Extl1, Fabp5,
Fasn, Fbxo31, Fdft1, Fetub, Fgf1, Fkbp5, Fn1, Foxa3, Foxq1, Gadd45g, Gde1, Rgs16, Gdpd3, Gfra1, Glud1, Glul, Gnat1, Got1, Gpld1, Gpr146, Gpt2, Gpx3, Grn, Hamp, Herpud1, Hgfac,
Hipk3, Hmgcr, Hmgcs1, Hnf4a, Hs6st1, Hsd17b10, Hsd17b7, Hsp90b1, Hspa5, Hspb8, Hyal1, Hyi, Id1, Idi1, Ier2, Ifrd1, Igf1, Igfbp1, Il1r1, Itih2, Itih3, Ivns1abp, Junb, Kdm2b, Klf10,
Klf2, Lbr, Lcn2, Ldha, Lgalsl, Litaf, Lnx1, Lpin1, Lrg1, Lrp1, Lrrc59, Lss, Lyplal1, Manf, Gck, Map7d1, Marco, Mat1a, Mid1ip1, Mocs1, Msmo1, Mst1, MT2A, Mtss1, Mvd,
Mvk, Nab2, Nampt, Ndufv1, Nfe2, Nnmt, Nrbp2, Nsdhl, Nudt16, Oat, Ocel1, Papss1, Parp16, Pcdh1, Per1, Pglyrp2, Pik3r1, Pim3, Plce1, Plin5, Pmvk, Pold2, Polr2k, Pptc7, Prodh,
Cap1, Prtn3, Prxl2b, Pttg1, Qpct, Rab30, Rab4a, Rbm3, Rbp1, Rcl1, Retreg1, Retsat, Rgs5, Rnf103, Zfp36, Rnf149, Ropn1l, Rpap3, Rrbp1, Rusc2, Rxra, Saa4, Sat1, Scara5, Scarb1,
Sdc1, Sdsl, Sec14l4, Serpine1, Skap2, Slc20a1, Slc22a7, Slc25a22, Slc25a25, Slc37a4, Slc38a3, Slc39a14, Slc41a2, Slc45a3, Smad6, Snhg5, Snx10, Snx17, Socs3, Xdh, Sqle, Srebf1, Srebf2, St3gal4, St3gal5,
Steap4, Sult1a1, Swap70, Tacc2, Tars1, Tent5c, Tgm1, Tiparp, Tkfc, Tmem184c, Tnfrsf1a, Tob2, Tsc22d3, Tspan4, Tstd1, Ttpa, Tuba1c, Ulk1, Usp2, Whr1, Wsb1

Down-regulated or lower (253):
Aadac, Abcb10, Abcc2, Abcc3, Abcc6, Abhd4, Acsm1, Acy3, Adh4, Adhfe1, Adra1b, Adss1, Agl, Agxt, Ahr, Alas1, Alas2, Aldh1a1, Aldh3a2, Aldh7a1, Ammecr1l, Anxa5, Aox1, Arhgef10, Arl6ip1,
Arpp19, Arsa, Aspa, Bcar3, Bco2, Bdh1, Bpnt1, Bst2, C6, Carmil1, Cbr1, Ccn4, Ccnd1, Cd5l, Cdh1, Cdk1, Cdk18, Cds2, Cela1, Chac2, Chn2, Cnmd, Cnot8, Coq7, Cpe,
Crot, Csrp3, Cyp1a2, Cyp26a1, CYP2G1P, Dct, Ddc, Depdc7, Dio1, Crp, Dnajc15, Dram2, Dusp6, Egln3, Elovl2, Elovl3, Entpd5, Ephx1, Ercc3, Ethe1, Fabp1, Fabp2, Fads1, Fbxo21, Fdx1,
Fhit, Fkbp9, Folr2, Foxa1, G0s2, G6pc1, Gabarapl1, Gadd45a, Gadd45b, Gas1, Gas2, Gch1, Gclc, Gdf15, Ggcx, Ginm1, Glyat, Gm2a, Gna14, Gpcpd1, Gpx4, Gsta1, Gsta2, Gsta4, Gstm1,
Gstm2, Gstm3, Gstm4, Gstt1, Hacd1, Haus1, Hdhd2, Hsd17b2, Hspa1b, Hspb1, Hunk, Hycc2, Ikbke, Il15ra, Inmt, Irs1, Katna1, Klhl5, Lactb, Lactb2, Larp1b, Lect2, Lifr, Lims2, Lipa,
Lpl, Lratd1, Lsm10, Lsm4, Mad1l1, Mal2, Meig1, Mettl23, Mettl5, Mlh1, Mlxipl, Mocos, Pfn2, Mrpl14, N4bp2l1, Naglu, Ncald, Ndrg1, Ndufs5, Nedd9, Nfe2l2, Npr2, Nqo2, Nr0b2, Nr1i3,
Nrbf2, Nrep, Oma1, Orm2, Ormdl3, Osgin1, P2rx4, Papss2, Pctp, Pepd, Pfn1, Pgap2, Pgpep1, Phkb, Phlda1, Picalm, Pik3c2a, Pip4p2, Pla2g12a, Pla2g6, Ppara, Ppm1m, Ppp1cc, Prom1, Prune1,
Psmg1, Ptprf, Rad51b, Rapgef4, Rarb, Rdx, Rfx5, Rnf186, Rpl22l1, Samd4, Sar1b, Sco2, Selenof, Septin9, Serpina6, Serpine2, Setd4, Sgk2, Sgpl1, Spp1, Sh3yl1, Sipa1l2, Slc13a2, Slc15a4, Slc22a1,
Slc22a5, Slc23a1, Slc23a2, Slc25a30, Slc25a37, Slc25a42, Slc26a1, Smagp, Smdt1, Smpd2, Smpd3, Sparc, Spast, Spsb4, Stbd1, Stk25, Stmn1, Sucnr1, Sult1c2, Syt1, Tbcel, Tcea3, Tefm, Tgds, Tgfbr2,
Thnsl2, Timcc, Timmdc1, Tlcd4, Tmem184b, Tmem53, Tmt1b, Tmtc4, Tnfaip2, Tnfaip8l1, Top1, Tpmt, Tprkb, Trappc13, Trib3, Trip4, Tsku, Ttk, Ttc39b, Tyrobp, Ube2c, Upp2, Usp10, Vnn1, Wdtc1,
Ybx3, Zmynd8, Zzz3
